Organism: Homo sapiens
Source: Enrichr library LINCS L1000 Chem Pert
Set type: genes differentially expressed after treatment with a drug or compound
Resource: https://clue.io/

Up-regulated or higher (111):
ABCF2, ABI2, ACAA2, ADA, AKAP13, ALDH18A1, ALDOB, ALG12, APOBEC3G, ARAP2, ASMTL, BCAR3, BNC2, BRD3OS, BTD, C12orf43, C1orf56, CASP6, CDH3, CDHR1, CEP97, CIB2, CILP, COIL, COPS8,
COQ8A, CPD, CRBN, CRTAP, CXCL9, DEXI, DICER1, DSP, ECE2, ELK4, EMILIN1, EPHB2, ERGIC3, ERLIN1, FAM234B, FBLN1, FEN1, FRZB, FTSJ1, GALNT10, GRM4, GYG2, H2BC8, HNRNPA3, HSP90B1,
HTR5A, HUNK, HYAL4, IL13RA1, IL17RC, ILK, INF2, ITGB1BP1, JMJD7, JPT2, KCNK5, KCNMA1, KDM4A, KIF1C, KNG1, KNL1, KRIT1, LDB3, LEPR, LMO4, LOX, MAP2K4, MARS1, MLN, MPP3,
MSX1, MTCL1, MYLK, MZF1, NMT1, OLFML2B, PLCE1, PLEKHA6, PMS2P5, POLD4, PPFIBP2, PPIA, PPP6R1, PRPF4, PSG3, PTK2B, PTPN21, RAB3GAP1, RENBP, SLC27A3, SYNGR3, TAFAZZIN, TBC1D1, TFPI, TGM2,
THY1, TJAP1, TLL2, TNFRSF11B, UBR7, ULK2, VIPAS39, WFDC8, YIPF1, ZNF395, ZNF821

Down-regulated or lower (57):
- KDSR (3-ketodihydrosphingosine reductase)
- GRIN1 (glutamate ionotropic receptor NMDA type subunit 1)
- HTR3A (5-hydroxytryptamine receptor 3A)
- DPY19L1 (dpy-19 like C-mannosyltransferase 1)
- CCHCR1 (coiled-coil alpha-helical rod protein 1)
- HSPA1A (heat shock protein family A (Hsp70) member 1A)
- DEGS1 (delta 4-desaturase, sphingolipid 1)
- CNTNAP1 (contactin associated protein 1)
- TARBP1 (tRNA guanosine 2 -O-methyltransferase TARBP1)
- STAT5B (signal transducer and activator of transcription 5B)
- BZW1 (basic leucine zipper and W2 domains 1)
- NALF2 (NALCN channel auxiliary factor 2)
- BOP1 (BOP1 ribosomal biogenesis factor)
- CD44 (CD44 molecule (IN blood group))
- CHKA (choline kinase alpha)
- ATG2B (autophagy related 2B)
- CDC5L (cell division cycle 5 like)
- GFPT1 (glutamine--fructose-6-phosphate transaminase 1)
- NPRL2 (NPR2 like, GATOR1 complex subunit)
- CNOT4 (CCR4-NOT transcription complex subunit 4)
- GNA15 (G protein subunit alpha 15)
- ARHGEF6 (Rac/Cdc42 guanine nucleotide exchange factor 6)
- CCNB1 (cyclin B1)
- PTPRK (protein tyrosine phosphatase receptor type K)
- HDGFL3 (HDGF like 3)
- ADGRB3 (adhesion G protein-coupled receptor B3)
- B3GALT4 (beta-1,3-galactosyltransferase 4)
- GINS2 (GINS complex subunit 2)
- CCT8L2 (chaperonin containing TCP1 subunit 8 like 2)
- C6orf62 (chromosome 6 open reading frame 62)
- ZYX (zyxin)
- MYBL2 (MYB proto-oncogene like 2)
- CCDC88A (coiled-coil and HOOK domain protein 88A)
- PLSCR1 (phospholipid scramblase 1)
- DYRK1B (dual specificity tyrosine phosphorylation regulated kinase 1B)
- HBS1L (HBS1 like translational GTPase)
- EVA1B (eva-1 homolog B)
- BMP7 (bone morphogenetic protein 7)
- ZC2HC1C (zinc finger C2HC-type containing 1C)
- GNAI2 (G protein subunit alpha i2)
- AKR1C1 (aldo-keto reductase family 1 member C1)
- TNFRSF4 (TNF receptor superfamily member 4)
- CLPP (caseinolytic mitochondrial matrix peptidase proteolytic subunit)
- FUT9 (fucosyltransferase 9)
- CX3CL1 (C-X3-C motif chemokine ligand 1)
- NCK2 (NCK adaptor protein 2)
- CLCNKB (chloride voltage-gated channel Kb)
- DCUN1D4 (defective in cullin neddylation 1 domain containing 4)
- ATP2B1 (ATPase plasma membrane Ca2+ transporting 1)
- AP3S2 (adaptor related protein complex 3 subunit sigma 2)
- CRB1 (crumbs cell polarity complex component 1)
- ZSCAN12 (zinc finger and SCAN domain containing 12)
- CDKN1C (cyclin dependent kinase inhibitor 1C)
- BRD4 (bromodomain containing 4)
- CAPRIN1 (cell cycle associated protein 1)
- ITGB4 (integrin subunit beta 4)
- HTRA1 (HtrA serine peptidase 1)

Gene set: CPC006 AGS 6H-bay 11-7821-10.0
